Organism: Homo sapiens
Source: Enrichr library LINCS L1000 Chem Pert
Set type: genes differentially expressed after treatment with a drug or compound
Resource: https://clue.io/

Up-regulated or higher (93):
- ACAA2 (acetyl-CoA acyltransferase 2)
- ADCY3 (adenylate cyclase 3)
- ADCYAP1 (adenylate cyclase activating polypeptide 1)
- ANKRD27 (ankyrin repeat domain 27)
- APAF1 (apoptotic peptidase activating factor 1)
- ARFGEF1 (ARF guanine nucleotide exchange factor 1)
- ATAD2 (ATPase family AAA domain containing 2)
- BCL7C (BAF chromatin remodeling complex subunit BCL7C)
- BIRC2 (baculoviral IAP repeat containing 2)
- CACNA1D (calcium voltage-gated channel subunit alpha1 D)
- CACNA1G (calcium voltage-gated channel subunit alpha1 G)
- CALU (calumenin)
- CAMK2B (calcium/calmodulin dependent protein kinase II beta)
- CAPN1 (calpain 1)
- CAPN10 (calpain 10)
- CASP6 (caspase 6)
- CAV2 (caveolin 2)
- CBLL1 (Cbl proto-oncogene like 1)
- CCKBR (cholecystokinin B receptor)
- CCNA2 (cyclin A2)
- CCND2 (cyclin D2)
- CCNF (cyclin F)
- CD40 (CD40 molecule)
- CEP68 (centrosomal protein 68)
- CFH (complement factor H)
- CLASP2 (cytoplasmic linker associated protein 2)
- CLEC4A (C-type lectin domain family 4 member A)
- CLU (clusterin)
- COA1 (cytochrome c oxidase assembly factor 1)
- COCH (cochlin)
- COPZ1 (coat protein complex I subunit zeta 1)
- CRELD2 (CRELD disulfide isomerase 2)
- CRYZ (crystallin zeta)
- CSAD (cysteine sulfinic acid decarboxylase)
- CYBB (cytochrome b-245 beta chain)
- CYP3A4 (cytochrome P450 family 3 subfamily A member 4)
- DACT1 (dishevelled binding antagonist of beta catenin 1)
- DBP (D-box binding PAR bZIP transcription factor)
- DCPH1 (damage control phosphatase 1)
- EBP (EBP cholestenol delta-isomerase)
- ECD (ecdysoneless cell cycle regulator)
- EI24 (EI24 autophagy associated transmembrane protein)
- ELP4 (elongator acetyltransferase complex subunit 4)
- ENSA (endosulfine alpha)
- ENTREP3 (endosomal transmembrane epsin interactor 3)
- EPOR (erythropoietin receptor)
- ESR1 (estrogen receptor 1)
- ETV2 (ETS variant transcription factor 2)
- FAM182B (family with sequence similarity 182 member B)
- FBXO9 (F-box protein 9)
- FDFT1 (farnesyl-diphosphate farnesyltransferase 1)
- FRS2 (fibroblast growth factor receptor substrate 2)
- FUS (FUS DNA/RNA binding protein)
- FXN (frataxin)
- GBE1 (1,4-alpha-glucan branching enzyme 1)
- GNAI2 (G protein subunit alpha i2)
- GPATCH3 (G-patch domain containing 3)
- GPER1 (G protein-coupled estrogen receptor 1)
- GREM2 (gremlin 2, DAN family BMP antagonist)
- GRIK1 (glutamate ionotropic receptor kainate type subunit 1)
- GTF2H3 (general transcription factor IIH subunit 3)
- HACD3 (3-hydroxyacyl-CoA dehydratase 3)
- HCCS (holocytochrome c synthase)
- HESX1 (HESX homeobox 1)
- HIGD1B (HIG1 hypoxia inducible domain family member 1B)
- HIGD2A (HIG1 hypoxia inducible domain family member 2A)
- HK1 (hexokinase 1)
- ITPR1 (inositol 1,4,5-trisphosphate receptor type 1)
- KAT8 (lysine acetyltransferase 8)
- KDM4B (lysine demethylase 4B)
- MIA2 (MIA SH3 domain ER export factor 2)
- MTHFR (methylenetetrahydrofolate reductase)
- NPHP4 (nephrocystin 4)
- NVL (nuclear VCP like)
- ODR4 (odr-4 GPCR localization factor homolog)
- OXA1L (OXA1L mitochondrial inner membrane insertase)
- PCGF2 (polycomb group ring finger 2)
- PKP3 (plakophilin 3)
- PRR14 (proline rich 14)
- PSMB5 (proteasome 20S subunit beta 5)
- RAC2 (Rac family small GTPase 2)
- RAD50 (RAD50 double strand break repair protein)
- RASGRF1 (Ras protein specific guanine nucleotide releasing factor 1)
- SMNDC1 (survival motor neuron domain containing 1)
- SORBS3 (sorbin and SH3 domain containing 3)
- SPAG7 (sperm associated antigen 7)
- SYNE2 (spectrin repeat containing nuclear envelope protein 2)
- TAF1A (TATA-box binding protein associated factor, RNA polymerase I subunit A)
- TBC1D31 (TBC1 domain family member 31)
- TLCD3A (TLC domain containing 3A)
- TP53 (tumor protein p53)
- ULK2 (unc-51 like autophagy activating kinase 2)
- WSB1 (WD repeat and SOCS box containing 1)

Down-regulated or lower (56):
ABCD2, ADAMTS8, APOC2, APOE, ATP5MJ, ATP6V1D, BDH2, BEX4, BSPRY, BTD, CA12, CACNA1I, CADM4, CASK, CCL17, CCN2, CD55, CHMP6, CMPK1, COL18A1, CPNE3, CTNNA1, CTRC, CYLD, CYP3A43,
DNAJC1, DPP6, DTNB, EED, EPB41L1, EXT2, FNBP1, GGTLC2, GIP, GRIN2C, HNRNPL, HSP90AB1, HSPH1, ICAM3, IFNA2, IGFBP1, IGFBP2, IGHM, KCNJ12, KIF14, KLHL21, LPGAT1, MELK, NOP14-AS1, NUSAP1,
PDIA6, QTMAN, SESN1, TALDO1, ZNF586, ZSCAN2

Set: CPC006 MCF7 6H-BRD-K12184916-0.63
